Organism: Homo sapiens
Source: Harmonizome dataset LINCS L1000 CMAP Signatures of Differentially Expressed Genes for Small Molecules
Set type: small molecule perturbation
Association: gene-small molecule associations by differential expression of gene following small molecule perturbation
Measurement: gene expression by L1000 assay

Increased expression (77):
1060P11.3, ACSL3, AGR2, ASNS, ATF3, ATF4, CD9, CDKN1A, DDIT3, DDIT4, DHCR7, DNAJA1, DNAJB1, DNAJB9, DUSP1, FADS1, FADS2, FHL2, FOLR1, GARS1, GSAP, HERPUD1, HMGCR, HMGCS1, HSD17B7,
HSPA1A, HSPA5, HSPA6, IDI1, IER3, IER5, IFRD1, IGHD, IGHM, IGKC, IGKV1-5, IGKV3-20, IGKV4-1, IGL, IGLJ3, INSIG1, JUN, KLF2, KLF4, KRT5, LDLR, LPIN1, LTF, MCL1, ME1,
MMP7, MSMO1, MTHFD2, MUC5B, MYO6, NEAT1, NEBL, NUPR1, PDLIM4, PHLDA1, PHLDA2, PPP1R15A, RHOB, RIOK3, S100A10, S100P, SCD, SIK1, SLC3A2, SLC7A11, SQLE, TGFBI, TIPARP, TOB1, TSC22D3,
VEGFA, XBP1

Decreased expression (13):
- ACTR2 (actin related protein 2)
- ADGRF5 (adhesion G protein-coupled receptor F5)
- ADH1B (alcohol dehydrogenase 1B (class I), beta polypeptide)
- ALDOB (aldolase, fructose-bisphosphate B)
- CD36 (CD36 molecule (CD36 blood group))
- EFHD1 (EF-hand domain family member D1)
- FABP4 (fatty acid binding protein 4)
- FKBP1B (FKBP prolyl isomerase 1B)
- HOXA5 (homeobox A5)
- MAOA (monoamine oxidase A)
- PDP1 (pyruvate dehydrogenase phosphatase catalytic subunit 1)
- STC1 (stanniocalcin 1)
- TFPI2 (tissue factor pathway inhibitor 2)

Gene list: BRD-K32896438_-666_HT29_6.0_h_10.0_um
